Organism: Homo sapiens
Source: Enrichr library LINCS L1000 Chem Pert
Set type: genes differentially expressed after treatment with a drug or compound
Resource: https://clue.io/

Up-regulated or higher (142):
AASS ABCC5 ABCF2 ABHD6 ACSS3 ADGRG1 AKAP13 ALG12 ALPK1 ANKRD12 AQP7 ARHGEF18 ARID4B ATP5PO CARD10 CCL2 CCNE2 CDC20 CDC42EP4 CDH3 CEP76 CHN2 CHP2 CLIP1 COL4A3
COPS7B COPS8 CPD CPSF4 CRYGB CSK CTSL CTTN CUL4B DBI DNAJB4 DNMT1 DNMT3A DTNA DUSP6 EDEM1 ETS1 EXT1 FAM193B FAM234B FOXM1 GFUS GPATCH8 GRK6 GSAP
HAVCR1 HIP1R HNRNPA3 HSPG2 HTR5A ICA1 IGF1R IGHM IGHMBP2 IGLL1 IL13RA1 IL16 INF2 ING1 INHBE INPP4A INTS9 ITGA5 ITGA6 ITGB1BP1 JMJD7 JUN KATNA1 KCNK5 KDM4A
KIAA0894 KNG1 L1CAM LAIR2 LILRA5 LIMK1 LMO4 LOX MAP2K2 MAPKAP1 MARS1 MBTPS1 MLEC MPZL1 MT1G MTA1 MTMR7 NBR1 NCK1 NCR3 NEMP1 NPRL3 NPTN NR2E3 NRXN2
OCEL1 ORC1 P2RY2 PATJ PCNA PEBP1 PGAM1 PIP PKLR PLCE1 PLPBP PLPP3 POLR2I POU4F2 PPFIBP2 PPIA PRKCI PRPF4 PTMA PTPN21 PWP1 REEP4 RNMT RPS6KB1 SEC23A
SFRP1 SKA1 SRCAP ST8SIA3 SYNRG TALDO1 TANC2 TAPBPL TBC1D1 TCEAL4 TCF21 TICAM1 TJAP1 TNFAIP8 TPM1 UBR7 XBP1

Down-regulated or lower (74):
ABHD5 ADCK2 ADGRB3 AKR1C1 AMPD1 AMPD2 APOC4 ARPC4 ASAP3 ASGR2 ASMT ATF7IP ATP2C2 ATXN7L1 BCAT1 BHMT2 BLK BMP2K BRCA2 BTC C6orf62 CASP10 CBX1 CCL5 CCL7
CCNB1 CCT8L2 CCZ1 CD44 CDADC1 CENPM CEP83 CFAP410 CHD7 CIB2 CNOT4 COA3 CORO1A COX5A CPNE6 DAG1 DDX17 DENR DHRS12 DHRS2 DKC1 DNAJC4 DNPH1 DPY19L2P2 EHMT1
ERVMER34-1 ESS2 EXO5 FAM120A FAU FGA GABRA4 GHITM GPATCH8 HADHA HCG4B KDSR KNOP1 NALF2 NCK2 NPRL2 NSUN6 NTRK2 PRB1 RAB27A SMC1A TNFRSF4 ZSCAN18 ZSCAN2

Gene set: CPC006 AGS 6H-m-3m3fbs-80.0
